Organism: Mus musculus
Source: Enrichr library RNAseq Automatic GEO Signatures Mouse
Set type: genes differentially expressed between conditions of a GEO RNA-seq study

Up-regulated or higher (249):
Ctrc, Gm10109, Ddit3, Prss8, Sytl1, Aldh1a7, Eps8l2, Amer3, Rpl15-ps3, Phgdh, Krt20, Amy2a5, Hsd17b13, Rbpjl, Ces1e, Tinag, Aldh1l1, Gjb1, Try5, Cela3b, Tff2, Hamp2, Amy2a3, Gamt, Mmp8,
Klk1, Npc2, Prss1, Nr0b2, Sycn, Nupr1, Cuzd1, Prss3, Try4, Hcn2, Gjb2, Klk1b4, Noxa1, Prss2, Slpi, Erdr1x, Tox2, Mif, Acot2, Cd3d, MARC2, Klk1b11, Pfkl, 1810018F18Rik, Cela2a, Zfp579,
Unc5cl, Pcsk9, Large1, Tst, Plpp2, Ctsl, Slc2a1, Reg3a, Ctrl, Muc1, Esrp2, Cox6c2, Clps, Klk1b5, Gcat, Tmed11, Pla2g12a, Klk1b3, Sctr, Krt19, Pnlip, Pla2g1b, Aldoa, 2610528J11Rik, Gm4575,
Eif4ebp1, Rhou, Ctsz, 4921504E06Rik, Gyg1, Pnliprp1, Orai2, Gm2663, Neu2, Apol7a, Cabp2, Rassf10, Gm4744, Ltbr, Pah, Fetub, Ptf1a, Lamb3, Reg3g, Pdia2, Slc47a2, Tyro3, Arhgef38, Cldn9, Nat8,
Amy2b, Rhov, Prss3b, Rpl13, Klhl33, Gm4332, Aqp12, Amy2a4, P4ha1, Krt23, Sult1c2, Gm15710, G0s2, Tigd2, Cela3a, Hmgcs2, Gfi1, Il1rn, Gm10275, Slc38a3, Ggh, Vtcn1, Atl1, Slc17a6, Aqp8,
Atp2c2, Dmbt1, Kcnk3, Gria3, Matn4, Ggt1, Ctrb1, Cpb1, Amy2-ps1, Gpnmb, Rab11fip5, Itih4, Mia, Cldn10, Cpa1, Echdc3, Eda, BB114814, Tmed6, Gm37301, Sephs2, Amy2a2, Gm12416, Cel, Arhgdig,
Ppt2, Dok5, Tmem125, Erp27, P2rx1, Nup62cl, Slc7a3, Gm5409, Spp1, Klf15, Smpd1, Wwc1, Tmem97, Mcrip2, Pacsin3, 1810009J06Rik, Pgk1, Zfp641, CAAA01147332.1, Pkhd1l1, Rnf43, Fxyd3, Cckar, Cldn8, Narf,
Tpi1, Agr2, Pnliprp2, Reg3b, Zg16, Sord, Gapdh, Acox2, Reg2, Dusp26, Akap12, Klk1b8, Azgp1, Igsf23, Prdx4, Gm7666, Hpn, Cela1, Fam110c, Rnase1, Rhbdl3, Prss1l, Cth, Serpina5, Eno1,
Trib3, Cpa2, Rps27a-ps2, Rapgefl1, Bnc1, Reg1, Gnmt, Nefm, Wnk4, Rec8, Gstm2, Lmo4, Prrt1, Gm7336, Try10, Upk1b, Cracdl, Klk1b24, Fuca2, Gp2, Slc30a2, Plin2, Pdk1, Prss3l, Mmp12,
Asb16, Rnf112, Spink1, Gpi1, Spdef, Slc17a1, Serpini2, Urah, Slc39a5, Vat1, Ablim2, Chgb, Reg3d, Atcay, Ephx2, Smc1b, Cebpb, Prr15l, Lzts2, Orc4, Anpep, Ccdc198, Lcn2

Down-regulated or lower (250):
Elk3, Ifi44, Notch4, Gm21765, Pdgfb, Gm20795, Emcn, Tlr1, Gimap5, Gm28533, Dab2, Tie1, Ccdc7b, Sh3tc1, Clec14a, Gvin5, Itga1, Bglap3, Nrp2, Phf11b, Galnt15, Slfn1, Slfn2, Gm7663, Ccl12,
Cd300lg, Tnfsf10, Adgrf5, Gm10693, Cd300ld4, Hspg2, Zfp773, Cd93, Pcdh12, Igfbp7, Sp100, Ifi213, Sh3tc2, Ehd2, Iigp1, 4930515G13Rik, Lama4, Pcdh17, Cd86, AC125149.3, Pear1, Gpr4, Gm5947, Afap1l2, Mmp28,
Dlk1, Nid2, Plpp3, Klra2, Abca9, Mmp13, Robo4, Gm28330, Ecscr, Sox7, Gvin4, Ednrb, Gimap4, Pax4, Cdc42ep2, Hba-a2, Mef2c, Igfbp3, Pilrb1, Ackr3, Rftn2, Ifi203-ps, Pecam1, Myct1, Mall,
Ehd4, Fgd5, Nos3, Ets1, Grap, Adcy4, Arhgap27, Ccr2, Cav1, Mrc1, Phf11d, Dipk2b, Erg, Apln, Cdh19, Ushbp1, Angpt2, Gja1, Bank1, Ifi203, Ptprb, Tmem88, Pgr15l, Rpl3-ps1, Adgrl4,
Tafa3, Plscr2, Cd34, Cacna1e, Tgfbr2, Podxl, Cd79a, Ly6c1, Afap1l1, Mndal, Shroom4, Cd74, Fpr2, Eng, Dkk2, Tbx2, Tril, Glis1, Plvap, Sema6d, Gja5, Mmrn2, Ephb4, Trim30a, Hoxd8,
Ccnd1, Dnase1l3, Thsd1, Clec1a, Adamts13, Lyn, Hbb-bt, Chl1, H2-Eb1, Zfp366, Arap3, Plxnd1, Enpp6, Aplnr, Siglece, Ifi206, Itga5, Cdh5, Thbs1, Or5ac15, Prkch, Notch3, Rgcc, Lars2, Col15a1,
Alas2, P2ry13, Ces2e, Cdc14a, Gpihbp1, Hba-a1, Gimap1, Kcne3, Nos2, Cyyr1, Col4a1, Plbd1, Cd109, Gm21795, Gm20532, Flt1, Hbb-bs, Mcam, Gm12693, Bdkrb2, St8sia6, Esm1, Gimap6, Gimap8, Tmem74,
Ifi204, Tcim, Ms4a4c, Gm12250, Lrrc3b, Clec4a3, Pik3r6, Clec4a2, Klf2, Acvrl1, Vwa5a, Rai14, Prex2, F2rl3, H2-Ab1, Sema3f, Tal1, Ltbp4, She, Kcnj8, Gm20865, Btnl7-ps, Icam2, Fam167b, Sox18,
Tmem204, Gvin2, Camta1, Rasgrp3, Gm8113, Art3, Gm4960, Piezo2, GM15662, S1pr1, Exoc3l2, Clec9a, Clca2, Pira2-ps2, Tbxa2r, Flt4, H2-Ob, Wwtr1, Themis2, Ppp1r36dn, Il2rg, Crispld1, Tek, Gm10259, Egfl7,
Cd33, Col4a2, Plekhg1, Nrp1, H2-Aa, Ifit3, Tbc1d2b, Ifi211, Ifi209, Prnd, Btnl9, Trim30d, Daam2, Gbp9, Lama3, Adgre1, Cd38, Gm20821, Gvin-ps3, Nxpe2, Col13a1, Slfn5, Kdr, Rgs5, Calcrl

Gene list: Targeting Evasion Antiangiogenic Therapy GSE80436 1
Study: GSE80436
